Organism: Homo sapiens
Source: Enrichr library LINCS L1000 Chem Pert
Set type: genes differentially expressed after treatment with a drug or compound
Resource: https://clue.io/

Up-regulated or higher (142):
COPZ2, CGREF1, MIA2, NR1H2, CUL9, KIRREL1, CD33, DPM2, CPD, TBC1D1, LGMN, NRP1, APEH, PIGB, PHKB, ING1, ITGA4, OAT, FN1, CASKIN2, TGM3, ASRGL1, SNX6, IL17RC, PPFIBP2,
COX7A2, ACAA2, AIRIM, EID1, POLG2, FKBP1A, TNK2, INVS, EMC7, EHD2, BTD, CDH15, GLUL, PDE4DIP, KAZN, CLDN7, RNF34, CCL22, CEP76, AGO2, ANKRA2, ENSA, NOS3, WASHC4, UBE3B,
ANXA2P1, IGFALS, C11ORF48, STIMATE, SMC1A, C6orf62, KRT19P2, CAPRIN1, IFT81, WWC2, ACOX1, ACO2, LCN2, H2AC11, GPC1, SPACA9, RTCB, SUB1, ALPG, PPIA, GP9, ADAM20, COIL, HNRNPH3, HBB,
STX1A, CTDP1, APOOL, CEP68, ITGB3BP, CETN1, SYNGR3, MPIG6B, ALDH3A1, CYLD, CD300A, CRAT, IGHA1, ITPR2, ADCYAP1, NR0B2, AAGAB, CLU, IQGAP1, NEMP1, KAT8, CDHR1, CFH, GRIN1, AVEN,
ERLIN1, ADRB2, VWA7, KIF18B, FBXW10B, ATF1, HTR5A, CCL17, ARID5B, RABL6, ATXN2L, ZSCAN32, DCAF11, RRN3, SNCA, CLCNKB, PMM2, COL4A3, CYP2C9, DYRK2, PLPBP, ITPK1, HSPG2, POU3F2, PKP3,
ANGEL2, ANXA2P2, BEX4, CACNA2D2, ASB4, KRT4, EDEM3, ARHGAP33, CYP2E1, PTK2B, ADA, PPP1CC, CHRNA4, MELK, CD4, BCLAF1, DTL

Down-regulated or lower (71):
- CCL5 (C-C motif chemokine ligand 5)
- SLC26A1 (solute carrier family 26 member 1)
- BID (BH3 interacting domain death agonist)
- EFCAB14 (EF-hand calcium binding domain 14)
- LPGAT1 (lysophosphatidylglycerol acyltransferase 1)
- PTPRK (protein tyrosine phosphatase receptor type K)
- JADE2 (jade family PHD finger 2)
- BAHD1 (bromo adjacent homology domain containing 1)
- CCL19 (C-C motif chemokine ligand 19)
- GART (phosphoribosylglycinamide formyltransferase, phosphoribosylglycinamide synthetase, phosphoribosylaminoimidazole synthetase)
- ARID1A (AT-rich interaction domain 1A)
- ATP6V0C (ATPase H+ transporting V0 subunit c)
- HSPA1A (heat shock protein family A (Hsp70) member 1A)
- RREB1 (ras responsive element binding protein 1)
- RXYLT1 (ribitol xylosyltransferase 1)
- EML3 (EMAP like 3)
- ACSL5 (acyl-CoA synthetase long chain family member 5)
- DNTTIP2 (deoxynucleotidyltransferase terminal interacting protein 2)
- XBP1 (X-box binding protein 1)
- CRYZL1 (crystallin zeta like 1)
- CPNE6 (copine 6)
- DCAF8 (DDB1 and CUL4 associated factor 8)
- EGR1 (early growth response 1)
- CLK4 (CDC like kinase 4)
- DNAJC4 (DnaJ heat shock protein family (Hsp40) member C4)
- PCMT1 (protein-L-isoaspartate (D-aspartate) O-methyltransferase)
- ZNF83 (zinc finger protein 83)
- ANKRD36BP2 (ankyrin repeat domain 36B pseudogene 2)
- PAK6 (p21 (RAC1) activated kinase 6)
- HTR3A (5-hydroxytryptamine receptor 3A)
- SMARCC1 (SWI/SNF related BAF chromatin remodeling complex subunit C1)
- ETV6 (ETS variant transcription factor 6)
- EHMT1 (euchromatic histone lysine methyltransferase 1)
- CR2 (complement C3d receptor 2)
- CDKN1B (cyclin dependent kinase inhibitor 1B)
- FDFT1 (farnesyl-diphosphate farnesyltransferase 1)
- ASAP3 (ArfGAP with SH3 domain, ankyrin repeat and PH domain 3)
- ASMT (acetylserotonin O-methyltransferase)
- HTATSF1 (HIV-1 Tat specific factor 1)
- LAMB4 (laminin subunit beta 4)
- ADAM5 (ADAM metallopeptidase domain 5 (pseudogene))
- GUK1 (guanylate kinase 1)
- DNAH17 (dynein axonemal heavy chain 17)
- IKBKE (inhibitor of nuclear factor kappa B kinase subunit epsilon)
- HFE (homeostatic iron regulator)
- ZMYM2 (zinc finger MYM-type containing 2)
- COBLL1 (cordon-bleu WH2 repeat protein like 1)
- IKBKB (inhibitor of nuclear factor kappa B kinase subunit beta)
- CHRNG (cholinergic receptor nicotinic gamma subunit)
- PUM2 (pumilio RNA binding family member 2)
- UBE3C (ubiquitin protein ligase E3C)
- RAC2 (Rac family small GTPase 2)
- LPAR2 (lysophosphatidic acid receptor 2)
- AAK1 (AP2 associated kinase 1)
- CENPC (centromere protein C)
- STAP2 (signal transducing adaptor family member 2)
- C9 (complement C9)
- EDA (ectodysplasin A)
- OPRM1 (opioid receptor mu 1)
- NT5DC2 (5'-nucleotidase domain containing 2)
- HNRNPUL2 (heterogeneous nuclear ribonucleoprotein U like 2)
- DOCK6 (dedicator of cytokinesis 6)
- DGKA (diacylglycerol kinase alpha)
- DPP6 (dipeptidyl peptidase like 6)
- ARPP19 (cAMP regulated phosphoprotein 19)
- MRPL19 (mitochondrial ribosomal protein L19)
- GNAI1 (G protein subunit alpha i1)
- CES2 (carboxylesterase 2)
- CRYAB (crystallin alpha B)
- EP300 (EP300 lysine acetyltransferase)
- TNIP1 (TNFAIP3 interacting protein 1)

Set: CPC006 NOMO1 6H-BRD-K68548958-20.0
